Organism: Homo sapiens
Source: Harmonizome dataset LINCS L1000 CMAP Signatures of Differentially Expressed Genes for Small Molecules
Set type: small molecule perturbation
Association: gene-small molecule associations by differential expression of gene following small molecule perturbation
Measurement: gene expression by L1000 assay

Increased expression (118):
- 1060P11.3
- ABCB6 (ATP binding cassette subfamily B member 6 (LAN blood group))
- ACBD3 (acyl-CoA binding domain containing 3)
- ACP5 (acid phosphatase 5, tartrate resistant)
- AKR1C3 (aldo-keto reductase family 1 member C3)
- ANXA10 (annexin A10)
- ARMCX3 (armadillo repeat containing X-linked 3)
- ASNS (asparagine synthetase (glutamine-hydrolyzing))
- ASS1 (argininosuccinate synthase 1)
- CALU (calumenin)
- CAVIN3 (caveolae associated protein 3)
- CHAC1 (ChaC glutathione specific gamma-glutamylcyclotransferase 1)
- COMP (cartilage oligomeric matrix protein)
- COTL1 (coactosin like F-actin binding protein 1)
- CRABP1 (cellular retinoic acid binding protein 1)
- CTSZ (cathepsin Z)
- CYP1B1 (cytochrome P450 family 1 subfamily B member 1)
- DCLK1 (doublecortin like kinase 1)
- DDIT3 (DNA damage inducible transcript 3)
- DDIT4 (DNA damage inducible transcript 4)
- DLX2 (distal-less homeobox 2)
- DNAJB2 (DnaJ heat shock protein family (Hsp40) member B2)
- DNAJB9 (DnaJ heat shock protein family (Hsp40) member B9)
- DUSP1 (dual specificity phosphatase 1)
- EDEM1 (ER degradation enhancing alpha-mannosidase like protein 1)
- EIF2AK3 (eukaryotic translation initiation factor 2 alpha kinase 3)
- EIF5A (eukaryotic translation initiation factor 5A)
- ELANE (elastase, neutrophil expressed)
- FKBP14 (FKBP prolyl isomerase 14)
- FOSL1 (FOS like 1, AP-1 transcription factor subunit)
- FZD7 (frizzled class receptor 7)
- GABRP (gamma-aminobutyric acid type A receptor subunit pi)
- GATA6 (GATA binding protein 6)
- GDF15 (growth differentiation factor 15)
- GFPT1 (glutamine--fructose-6-phosphate transaminase 1)
- GLRX (glutaredoxin)
- GULP1 (GULP PTB domain containing engulfment adaptor 1)
- HBD (hemoglobin subunit delta)
- HERPUD1 (homocysteine inducible ER protein with ubiquitin like domain 1)
- HLA-DQA1 (major histocompatibility complex, class II, DQ alpha 1)
- HMOX1 (heme oxygenase 1)
- HSP90B1 (heat shock protein 90 beta family member 1)
- HSPA5 (heat shock protein family A (Hsp70) member 5)
- HSPA6 (heat shock protein family A (Hsp70) member 6)
- HTATIP2 (HIV-1 Tat interactive protein 2)
- HYOU1 (hypoxia up-regulated 1)
- IFI27 (interferon alpha inducible protein 27)
- IFI44L (interferon induced protein 44 like)
- IFRD1 (interferon related developmental regulator 1)
- KDELR3 (KDEL endoplasmic reticulum protein retention receptor 3)
- KDM3A (lysine demethylase 3A)
- LAMP3 (lysosome associated membrane protein 3)
- LAMP5 (lysosome associated membrane protein 5)
- LTF (lactotransferrin)
- LY6E (lymphocyte antigen 6 family member E)
- MAGED1 (MAGE family member D1)
- MANF (mesencephalic astrocyte derived neurotrophic factor)
- MAP1B (microtubule associated protein 1B)
- MPO (myeloperoxidase)
- MX1 (MX dynamin like GTPase 1)
- MYC (MYC proto-oncogene, bHLH transcription factor)
- NIBAN1 (niban apoptosis regulator 1)
- NKX3-1 (NK3 homeobox 1)
- NTRK2 (neurotrophic receptor tyrosine kinase 2)
- NUCB2 (nucleobindin 2)
- NUPR1 (nuclear protein 1, transcriptional regulator)
- P4HB (prolyl 4-hydroxylase subunit beta)
- PCK2 (phosphoenolpyruvate carboxykinase 2, mitochondrial)
- PDIA3 (protein disulfide isomerase family A member 3)
- PDIA4 (protein disulfide isomerase family A member 4)
- PENK (proenkephalin)
- PLAC8 (placenta associated 8)
- PLIN2 (perilipin 2)
- PLPP3 (phospholipid phosphatase 3)
- PMP22 (peripheral myelin protein 22)
- PSAP (prosaposin)
- PTGIS (prostaglandin I2 synthase)
- RAC2 (Rac family small GTPase 2)
- RHOB (ras homolog family member B)
- RNASE4 (ribonuclease A family member 4)
- RPS4Y1 (ribosomal protein S4 Y-linked 1)
- RRBP1 (ribosome binding protein 1)
- S100P (S100 calcium binding protein P)
- SEC24D (SEC24 homolog D, COPII component)
- SEL1L3 (SEL1L family member 3)
- SELL (selectin L)
- SERPINB5 (serpin family B member 5)
- SERPINE2 (serpin family E member 2)
- SERTAD2 (SERTA domain containing 2)
- SLC16A3 (solute carrier family 16 member 3)
- SLC16A4 (solute carrier family 16 member 4)
- SLC1A4 (solute carrier family 1 member 4)
- SLC3A2 (solute carrier family 3 member 2)
- SLC6A8 (solute carrier family 6 member 8)
- SLC7A11 (solute carrier family 7 member 11)
- SLC7A5 (solute carrier family 7 member 5)
- SPARC (secreted protein acidic and cysteine rich)
- SSR1 (signal sequence receptor subunit 1)
- STAT1 (signal transducer and activator of transcription 1)
- STC2 (stanniocalcin 2)
- TBX3 (T-box transcription factor 3)
- TCN1 (transcobalamin 1)
- TES (testin LIM domain protein)
- TFAP2A (transcription factor AP-2 alpha)
- TGFBI (transforming growth factor beta induced)
- TMEM214 (transmembrane protein 214)
- TMEM45A (transmembrane protein 45A)
- TNFAIP8 (TNF alpha induced protein 8)
- TRIB3 (tribbles pseudokinase 3)
- TRIM16 (tripartite motif containing 16)
- TSPAN13 (tetraspanin 13)
- TXNRD1 (thioredoxin reductase 1)
- UCHL1 (ubiquitin C-terminal hydrolase L1)
- VCAM1 (vascular cell adhesion molecule 1)
- VIM (vimentin)
- WARS1 (tryptophanyl-tRNA synthetase 1)
- ZHX2 (zinc fingers and homeoboxes 2)
- ZW10 (zw10 kinetochore protein)

Decreased expression (35):
MAGEA3, FABP1, MEIS1, H2AZ2, PEG10, LDLR, CCND1, CAST, LRIG1, KRAS, MAGEA6, ALB, PITPNC1, DHCR24, GRWD1, IDI1, CXADR, TFRC, PAEP, CDKN2A, FAIM, KPNA2, LTBP1, ACTG2, FASN,
POSTN, CCND2, SFN, INSIG1, SPINK1, IGF2BP3, S100A2, KNG1, FGFR3, GLUL

Gene list: BRD-K20755323_-666_MCF7_6.0_h_10.0_um
